Organism: Homo sapiens
Source: Enrichr library L1000 Kinase and GPCR Perturbations
Set type: genes differentially expressed after knockdown, knockout, mutation or overexpression of the named gene
Resource: https://clue.io/

Up-regulated or higher (300):
GPATCH4 PRDM10 NCAPH2 ANO1 YY2 EML3 LOC57399 CSF1 GH2 WNT11 HSPA1L TRIM15 CFAP45 TPI1 HOXA3 GPR20 IL3 TRGV5 PCDHGA9 CCN2 ORAI2 THAP3 SMPD2 EIF2B3 MLLT1
BUB1 ADARB2 PHLPP2 KANSL3 ZHX3 ADAM22 IL22 TEDAR EFCC1 PTAFR SPTLC3 ATP5F1D CHD9 AGAP2 ADAP1 ASH1L CLN6 FLJ11710 DUSP6 FER1L4 POLR1C POFUT2 TMEM209 SH3BP2 AMPD2
RFX3 LOC100131510 ADPRH DHFR BET1L GSTZ1 MCF2 GPT PKNOX2 DSCAM GIPR OR7C2 CNTLN TECTA TRAPPC9 SLC66A1 CCDC87 CCDC30 EAPP TRBC2 TTC38 TAF9B HMGA2 RGS6 P2RY4
WDTC1 RAPGEF2 RBM47 TNK2 SLC6A5 MBTPS2 KIF26B FKBP15 HIC1 PI4KB NCOA3 PDCD1 SLC49A3 SLC27A2 DOCK5 TP53I11 KIR2DL1 SPIDR CD226 DGKQ R3HDM1 PREX2 BLK ULBP1 MCPH1
DENND6B TSPY1 IVD TMEM59L ARHGAP6 MASP2 TPP2 NCKIPSD ADGRG3 HMCES FAM163A NPPC REEP2 PODXL2 SPP1 RPS6KA6 OTUB1 TUBGCP4 GPRC5C MCM4 CELF3 VDAC1 ZNF324B QTGAL MYO15A
LUC7L2 KRTAP4-7 MKRN3 GUCY1A2 CACNA1G ADM2 NCR1 KLK14 KIR2DL2 GPR25 TLL2 GFRA2 MAP3K19 PRUNE1 C14ORF56 REX1BD ABCC9 SIGLEC7 FBXO22 NR1I3 CCDC186 THRA H2BC15 RHPN1-AS1 CCDC82
RPAIN KCNA6 SLC30A4 RAB3D C5AR2 MAL TBKBP1 H2AX FLRT1 PLCB3 LRRTM4 CDK20 FSCN2 KRT35 TEKT2 ST3GAL2 CC2D1A RRP1 F2RL2 KIR3DL3 DRP2 CCDC25 LRCH3 CADM4 EFNA5
TYMS CYP2U1 ACKR5 ADAM8 ZZEF1 DNAH2 PRRG2 IGHG1 PRKCQ CSRNP3 OPA1 TBX19 DLGAP1 GRM7 RAPGEF3 CPLANE2 CXCR1 SLC5A3 NR1I2 PPFIA3 DHODH MMP16 NEUROG3 DPF1 FOXL1
APBA1 CEP131 STARD8 ZNF460 PSTPIP1 CFAP410 BTRC GPR135 RNASEL PCNX2 KCNA2 MGC2752 PRDM5 CRCP KAT6A LATS1 STAB2 NRG2 MOGAT2 SEMA7A GLP1R ZNF205-AS1 E2F1 ATF7 CLPP
ZNF250 ETV2 ELL MAP1A DNAJC4 FLJ20712 SLC9A5 SIGLEC8 IL12RB1 VWA7 AGFG2 PCDH1 BAIAP2L2 WT1-AS DKFZP434A062 ECE2 IL1A ARAP1 PLEKHH3 SIKE1 PRDM2 ITGB3 PYHIN1 ZBTB7B RASSF9
MRM1 RUNX2 BTK ZNF335 FLJ11292 KIR3DX1 NTSR1 HOXB1 MYO7B UNC5C VDAC3 MCM3AP ITPK1 IFT88 APC2 ASIC4 LTB4R2 SSX5 SAFB2 SCAND2P GDF11 IKBKB TMEM121 MECP2 KIF3A
CCT8L2 SSX3 ESRRA KIR2DS1 VAC14 PTPN22 ZNF343 THOP1 KAT2A ATXN7L1 KIR2DL5A EMSY CCDC68 PCYT1A ZNF444 DOHH TNFSF11 CRHR1 CIRSR OCLM DCAKD RASA3 C2CD2 CEACAM3 IL4

Down-regulated or lower (300):
TNPO2, MBD2, BLMH, ATP6V0A2, ACTL6B, ABO, SMIM8, PYGL, FOXA2, CIZ1, GTF2H1, RREB1, TPSG1, CPLX2, NOL10, CUL2, ZCCHC10, CILK1, SWAP70, RPS3A, SPATA31C2, TCEAL1, FAM114A2, URB2, HABP4,
RGS7, IL23A, PIK3C3, PTCH2, PRDM4, THTPA, GSN-AS1, ADAMTSL4, LRPPRC, RNASEH1, ERP44, PKLR, PRY, RAD51, SLC6A2, FANCA, CXXC1, ZFP64, IGKV1D-8, TCF12, ICA1, XPNPEP3, TOP3A, MMP26, ONECUT1,
CDK5R2, TEAD3, RRP8, KAT8, ZNF197, UBA3, KSR1, ICE2, COX10, ABCD4, ATG12, POU3F4, TNXB, MFAP3L, DDX49, ALG12, CHRNA6, ZNF16, KCNQ4, TMEM165, APTX, RPL17, WEE1, OR7E24, BEST1,
ATP9B, HERC2P3, IGFBP3, MAGOH, TOP2A, OR7C1, PRPS1L1, LMO1, PRX, DDX5, WDR44, GNL3LP1, NEURL1, HCN2, EIF2B4, SFRP5, BRD1, CDC23, KRT33B, USP22, STK38, GRM4, SSTR1, FERMT2, INTS7,
ART1, ZMYM1, DCAF17, ADH7, MLLT10, NIN, H2AP, MTNR1B, TMED10, BTN2A2, SRF, RBM22, BRAP, GLI1, OR2B6, ZCCHC4, EPPIN, ARPP19, EMC8, ZNF24, IFNA2, BTBD7, PI15, RPS14, RC3H2,
SPDEF, WDR48, USP32, GRTP1, NOL11, RNF31, MIOS, CCN1, GNAI3, PPP4R1, SRSF5, PIAS2, MUS81, NDST4, ABT1, FBXO24, USP14, SETD2, LMAN2, TCP11L1, MBL1P, IST1, MBD1, MYO10, FOXJ2,
NACA2, NGF, PLA2G2E, LAMP2, AKAP10, TRAIP, CLASP2, ULK2, CNOT8, RNF8, TTLL5, LOC100507619, METTL13, GABRR2, SHBG, RPL18, HYDIN, FGF22, ATF5, LOC100507284, DCAF4, DNAJC16, PATZ1, SMARCE1, NOS2,
GFOD3P, EPB41L5, CTNNA1, CHRNG, RECQL5, ZNF813, ONECUT2, LOC100506571, LOC100129648, FGF21, DDX51, PDCL, SUPT7L, CDC42EP3, RPL10, PTPN21, SRPK2, MRTFA, PRAMEF12, MAPK4, METTL2B, TFDP3, CHMP5, INPP5K, GAN,
ADAMTS8, SNTB2, KCNA4, PARP6, NHEJ1, MATR3, IFNA6, TMEM238L, RANBP9, DSPP, UCP3, UBE2K, SLC66A3, MED20, L2HGDH, LMAN2L, TRAFD1, PBRM1, TXNL4A, ECPAS, CAMSAP1, MFAP3, RPS7, TPM1, MON1B,
ADAM20, ORC3, POLR2D, TULP4, ZNF764, MYH15, SNW1, GPR45, MRPL46, ZNF277, MTHFR, SDK2, GPR107, LINC00339, SCN5A, SGF29, GGTLC2, RINT1, ALDOC, SPACA1, INSL3, EXOC1, TRIP4, CTDP1, BLVRA,
IHH, TRIM27, ADAMTS13, KIAA0087, ASMT, LAMA1, COL4A1, VPS4A, MYH6, HNF1A, CNPY3, PHLPP1, ATP4A, YME1L1, TMUB2, MYOZ3, SULT4A1, HPS5, SLC4A1AP, MSL3, IBTK, TMEM74B, TEFM, CUX1, SENP3,
MAGEB4, GEMIN8, YIPF1, PLA2G5, RASGRP2, TACR1, UBE2D2, CPNE6, WIPI2, KRTAP5-9, GLRX3, CRBN, HTR1D, MAP2K4, GAST, UNC13B, DLX6, IGLV6-57, THOC5, ORC5, ELP1, DUS4L, ASIC3, VPS4B, PSME3IP1

Set: ROCK2 knockdown 96h HA1E
